# zimeldine-1930

Organism: Homo sapiens
Source: Harmonizome dataset CMAP Signatures of Differentially Expressed Genes for Small Molecules
Set type: small molecule perturbation
Association: gene-small molecule associations by differential expression of gene following small molecule perturbation
Measurement: gene expression by microarray

Increased expression (98):
- ACTC1 (actin alpha cardiac muscle 1)
- ADAMTS12 (ADAM metallopeptidase with thrombospondin type 1 motif 12)
- ADARB1 (adenosine deaminase RNA specific B1)
- AK1 (adenylate kinase 1)
- ALDH3A2 (aldehyde dehydrogenase 3 family member A2)
- ALDH3B1 (aldehyde dehydrogenase 3 family member B1)
- APP (amyloid beta precursor protein)
- AQP6 (aquaporin 6)
- ATP2B4 (ATPase plasma membrane Ca2+ transporting 4)
- ATXN7L3B (ataxin 7 like 3B)
- AXIN1 (axin 1)
- BOLA1 (bolA family member 1)
- CCDC71 (coiled-coil domain containing 71)
- CCNG2 (cyclin G2)
- CCZ1 (CCZ1 vacuolar protein trafficking and biogenesis associated)
- CD2BP2 (CD2 cytoplasmic tail binding protein 2)
- CDH6 (cadherin 6)
- CDK12 (cyclin dependent kinase 12)
- CDK18 (cyclin dependent kinase 18)
- CENPO (centromere protein O)
- CEP41 (centrosomal protein 41)
- CER1 (cerberus 1, DAN family BMP antagonist)
- CRKL (CRK like proto-oncogene, adaptor protein)
- CXCR4 (C-X-C motif chemokine receptor 4)
- CYP2C9 (cytochrome P450 family 2 subfamily C member 9)
- DAXX (death domain associated protein)
- ECE2 (endothelin converting enzyme 2)
- EDA (ectodysplasin A)
- ELL2 (elongation factor for RNA polymerase II 2)
- EZH1 (enhancer of zeste 1 polycomb repressive complex 2 subunit)
- GFER (growth factor, augmenter of liver regeneration)
- GGA2 (golgi associated, gamma adaptin ear containing, ARF binding protein 2)
- GIT1 (GIT ArfGAP 1)
- GNAQ (G protein subunit alpha q)
- GPR137 (G protein-coupled receptor 137)
- HMGN5 (high mobility group nucleosome binding domain 5)
- IFFO1 (intermediate filament family orphan 1)
- INSL4 (insulin like 4)
- KCNJ3 (potassium inwardly rectifying channel subfamily J member 3)
- KIF5A (kinesin family member 5A)
- KLF6 (KLF transcription factor 6)
- KRT32 (keratin 32)
- LAMA4 (laminin subunit alpha 4)
- LAT2 (linker for activation of T cells family member 2)
- MAGEF1 (MAGE family member F1)
- MAPK7 (mitogen-activated protein kinase 7)
- MFN2 (mitofusin 2)
- MFSD11 (major facilitator superfamily domain containing 11)
- MMP14 (matrix metallopeptidase 14)
- MPI (mannose phosphate isomerase)
- MYL3 (myosin light chain 3)
- MZF1 (myeloid zinc finger 1)
- NEDD4L (NEDD4 like E3 ubiquitin protein ligase)
- NELL2 (neural EGFL like 2)
- NEUROD4 (neuronal differentiation 4)
- NSUN5P1 (NSUN5 pseudogene 1)
- OR10J1 (olfactory receptor family 10 subfamily J member 1)
- PCOTH (prostate and testis expressed opposite C1QTNF9B and MIPEP)
- PCSK7 (proprotein convertase subtilisin/kexin type 7)
- PDE4DIP (phosphodiesterase 4D interacting protein)
- PGC (progastricsin)
- PIGZ (phosphatidylinositol glycan anchor biosynthesis class Z (Gwada blood group))
- PKNOX2 (PBX/knotted 1 homeobox 2)
- POMT2 (protein O-mannosyltransferase 2)
- PPP2R2B (protein phosphatase 2 regulatory subunit Bbeta)
- PRSS8 (serine protease 8)
- PTGDS (prostaglandin D2 synthase)
- PTN (pleiotrophin)
- PTPN18 (protein tyrosine phosphatase non-receptor type 18)
- RAB3A (RAB3A, member RAS oncogene family)
- RANBP9 (RAN binding protein 9)
- REEP1 (receptor accessory protein 1)
- RNF141 (ring finger protein 141)
- RPL10L (ribosomal protein L10 like)
- SEMA4C (semaphorin 4C)
- SH2B2 (SH2B adaptor protein 2)
- SH3BP2 (SH3 domain binding protein 2)
- SLC25A12 (solute carrier family 25 member 12)
- SMAD5 (SMAD family member 5)
- SPANXC (SPANX family member C)
- SPPL2B (signal peptide peptidase like 2B)
- SSBP3 (single stranded DNA binding protein 3)
- STRA6 (signaling receptor and transporter of retinol STRA6)
- TBX2 (T-box transcription factor 2)
- TCF20 (transcription factor 20)
- TMSB15A (thymosin beta 15A)
- TNFAIP2 (TNF alpha induced protein 2)
- TNS2 (tensin 2)
- TRIM3 (tripartite motif containing 3)
- TYMP (thymidine phosphorylase)
- VIPR1 (vasoactive intestinal peptide receptor 1)
- VIPR2 (vasoactive intestinal peptide receptor 2)
- WRN (WRN RecQ like helicase)
- ZER1 (zyg-11 related cell cycle regulator)
- ZFR (zinc finger RNA binding protein)
- ZKSCAN3 (zinc finger with KRAB and SCAN domains 3)
- ZNF24 (zinc finger protein 24)
- ZNF446 (zinc finger protein 446)

Decreased expression (99):
ACAP2, ACSF2, AHNAK2, ANXA2P3, ARHGAP5, ARHGEF1, BAP1, CASP7, CEP85, CHORDC1, CHUK, CLK2, CNOT7, COPZ1, CPOX, CTDNEP1, CTNNAL1, CXCL6, DAAM1, DCPH1, DDA1, DENND1B, DMTF1, DNAJC1, DPYD,
ECT2, EMC9, ENTR1, ERBIN, FAF1, FANCC, FBXL14, FBXO5, FGFBP1, FUBP3, GTF2F2, HLX, JADE3, KCTD3, KLC2, KLF2, LACTB2, LGR4, LMNB1, LRIF1, LYSET, MAD2L1, MAP4K3, MAPK3, MED17,
MINDY3, MINPP1, MORC3, MRPL19, NAA50, NEDD8, NOL6, NUCLEOLIN, ORC2, PAK1IP1, PCNX4, PIKFYVE, PKD2, PLEKHF2, PPP2R3C, PRCC, PRELID3B, RALA, RAPGEF6, REPIN1, RHOB, RLIG1, RPRD1A, RRP1, SACM1L,
SAR1B, SDHAF3, SHCBP1, SLC30A9, SNAI2, SPAG1, SPRY2, STAM, STK26, SUCLA2, TACC3, TEAD1, TMEM185B, TOP2B, TRIM8, TRMT13, TTI1, TVP23B, UBA2, UFM1, ZNF217, ZNF232, ZNF239, ZNF652
